Organism: Homo sapiens
Source: Enrichr library LINCS L1000 Chem Pert
Set type: genes differentially expressed after treatment with a drug or compound
Resource: https://clue.io/

Up-regulated or higher (177):
AASS, ABCA4, ABCA5, ABCA6, ABCC6, ABHD2, ABR, ACTL7A, ACVR1, ADAM28, ADAMTS7, ADCY2, ADRA1A, AKAP13, AKR1B1, AKT1, ALDH3A2, ALDH4A1, ALG12, ALG8, AOX1, AP2S1, APBA1, APMAP, APOC1,
APOE, AQP1, ARHGAP19, ARHGAP22, ARHGAP35, ARHGEF3, ARID4A, ARL4A, ARL8B, ARMC1, ARSD, ASPN, ATOSB, ATP11A, ATP2B1, ATP2B3, ATP2C1, ATP6V1F, ATXN2L, AUP1, AURKA, BIRC2, BRD3OS, BRS3, BZW1,
C11orf71, CALM3, CALU, CAP2, CAPN10, CBLL1, CCDC144A, CCDC59, CCDC91, CCL25, CCND1, CCR9, CDC42EP1, CDH6, CDK12, CDKN2D, CENPS, CEP164, CEP72, CEP76, CHD8, CHMP4A, CLEC4M, CLN8, CNMD,
COLGALT2, CORIN, CPD, CRX, CSF3R, CTBP2, CYLD, CYP4A11, CYSLTR2, DCAF11, DDB2, DDX31, DGCR6L, DLEC1, DNAJB4, DNAJC24, DOCK9, DST, DTX2, EDA, ELAVL2, ENC1, EPB41L2, EZH2, FGF5,
FLJ42627, FOXRED2, FUBP1, GABRA3, GAPDH, GHR, GJB3, GNAZ, GNL3L, GPATCH1, GPC4, GRN, GTF2H3, GUF1, GYPA, GZMA, H2BC8, H4C4, HEMK1, HLA-DRA, HNF4G, HNRNPAB, HOMER2, IL16, INF2,
ISYNA1, ITGB5, ITGB6, ITPR1, JAKMIP2, JPT2, KIF2C, KIF5C, LAMB4, LDAH, MAGOHB, MAPRE3, MARS1, MPC2, MTERF3, NCK2, NKAPD1, NOSIP, NOX4, NPHP4, NR0B1, NR0B2, NR1H2, NUMA1, OAT,
PAX4, PLCE1, PLS1, PPFIBP2, PPP1R17, PPP2R5D, PRCP, PRDM5, PRPF18, RENBP, SLC27A3, SLC5A6, SMC1A, SMNDC1, STIMATE, TANC2, TBC1D9B, TCERG1, TGFB2, TRAPPC3, UBE2C, UBQLN2, UTP14A, VAV3, YIPF1,
ZNF148, ZNF512B

Down-regulated or lower (137):
CD47 BEND5 ATP2B1 TIMM17B H3-3B H2AC8 TOP2A WASF3 ERG28 BTN3A1 IGF1R KIFBP RPN1 IGF2R STAT5B GPX7 CDC123 GPATCH3 FOXO3 EIF4G1 RETREG2 BCKDHB FCAR CD84 LSR
PSME2 CACNA1I FGF18 HNF4A PKD1L1-AS1 NUMA1 CYP2D6 GRK3 GPLD1 ADGRE3 AKIRIN2-AS1 CENPA ACTR5 GFI1B AKAP9 CDC14A CIC EPHA4 AJAP1 ELMO1 ATP6V1D PPIG DENR EBP GABRG2
DLX4 PRUNE1 NGRN BMP7 GTF2A1 H2AZ2 ETFB ATP6V0E1 TNFRSF4 DBN1 GMPR2 ARHGAP33 NFIB EGFR APPBP2 CALM3 ATP5MJ EEF1A1 HMBS MELK ACOT13 CHL1 COL5A1 C2CD2 APOA1
ADO ZC2HC1C CRB1 ASF1B ATAT1 CLDN11 CEBPB MAN2B1 AGPAT2 HROB OXCT1 CDKL5 FUBP1 CCNP ECEL1 ARHGEF40 ATP5PB AGBL5 ARMC8 APAF1 IKBKE ARFIP1 ARFRP1 MTA1 CDH18
HNRNPC ARHGEF10 COL4A6 PCM1 CASP10 DEGS1 POU2F2 GMIP GABRR2 EPHB1 BRIX1 FGFR3 FXYD3 CAPNS1 DIAPH1 CAMSAP2 CACNA1S PRSS23 DAXX CDK10 POLG2 MROH9 FERMT2 ABCE1 CNTLN
CNN3 ENOPH1 H2BC5 FRAT2 EID1 ASB1 CYP3A43 DNAJB5 DDR2 CD86 AAGAB GPR25

Set: CPC007 A375 24H-ncgc00183696-01-10.0
